BRD-K94003664
Homo sapiens, Harmonizome dataset LINCS L1000 CMAP Chemical Perturbation Consensus Signatures

Set type: small molecule perturbation
Association: gene-small molecule associations by differential expression of gene following small molecule perturbation
Measurement: gene expression by L1000 assay

Increased expression (3):
ID4, CRISP3, DOK2

Decreased expression (5):
NGRN, HMG20B, MAGI1, HPRT1, ACOT9
